Organism: Homo sapiens
Source: Enrichr library Sciplex Drug Perturbation Signatures 2025
Set type: genes differentially expressed after treatment with a drug or compound
Resource: https://jaspar.elixir.no/

Up-regulated or higher (499):
ABCA12, ABHD2, ABL1, ABL2, ABTB2, ACBD3, ACTN4, ADAMTS19, ADCY1, ADGRV1, AGAP1, AKAP1, AKAP10, AKAP13, AKR1B10, AKR1C2, ANKIB1, ANKRD50, APBB2, ARHGAP24, ARHGDIA, ARID2, ARPC2, ASCC1, ASTN2,
ATE1, ATF7IP, ATIC, ATOSA, ATP6V1G1, ATP8B1, ATRNL1, ATXN1, ATXN7, AVL9, BAZ2A, BAZ2B, BBX, BCAS2, BICDL1, BICRAL, BRAF, BSG, CAMK1D, CAMK2D, CAPN13, CAPNS1, CCDC125, CCDC170, CCT2,
CD151, CD44, CD9, CDC14A, CDC42BPB, CDK5RAP2, CELF1, CELSR2, CERS4, CHLSN, CIB1, CLDN3, CLPTM1, CLSTN2, CMBL, CMTM8, COBL, COL21A1, COL4A5, CORO1B, COX5B, COX6A1, COX6C, COX8A, CSRP1,
CST3, CSTPP1, CTNND2, CTSD, CXXC5, CYB561, CYTH3, DCAF6, DCLK1, DDX56, DEPTOR, DGKH, DHX34, DHX9, DIAPH2, DLG5, DNAJB6, DNMBP, DNPEP, DOCK1, DOCK6, DPYD, ECE1, EEF1A2, EEF2,
EEIG2, EIF1, EIF3B, EIF3H, EIF4B, ELAPOR1, ELF3, ELOB, ELOF1, ELP2, EML1, ENO1, EPB41L1, EPHA6, EPRS1, ERBB3, ERCC1, ERP29, ESR1, ESRRG, EVL, EXOC4, FAM117B, FAXDC2, FBXL17,
FCHSD2, FGF13, FHIT, FKBP2, FKBP4, FLNB, FLOT2, FMN1, FNBP1, FNBP4, FOXA1, FOXO3, FOXP1, FRYL, FUCA2, FXYD3, FZR1, GAB2, GALNT3, GALNT6, GAREM1, GDE1, GFRA1, GLI3, GLIS3,
GNA14, GNB1, GNB2, GOLGB1, GPATCH2, GPHN, GPHRA, GREB1, HACD3, HDLBP, HLA-E, HNRNPD, HS3ST3A1, HS6ST3, HSF1, HSP90B1, HSPB1, ICA1, IFI27, IFI6, IGF1R, IGFBP4, IGFBP5, IGSF1, IMPDH2,
IP6K2, IQANK1, IREB2, IRF2BPL, ITFG1, ITM2B, IVD, JARID2, JMY, JUP, KAT6B, KAZN, KCND3, KDM2B, KIF3B, KMT2A, KMT2C, KMT5B, KPNA2, KRT81, LARGE1, LARP1, LDLRAD4, LEO1, LLGL2,
LOC102724023, LOC112694756, LONP2, LONRF2, LPP, LRBA, LRMDA, LRP10, LRP1B, LRRFIP2, MACF1, MACROD2, MAGED2, MAPKAPK2, MARK2, MARK4, MARVELD2, MAVS, MBTPS1, MCM9, MDK, MEGF9, MICU2, MIDEAS, MLLT10,
MLPH, MLXIP, MPV17, MREG, MRPL13, MSI2, MTSS1, MUC1, MYO1E, N4BP3, NAA50, NAV1, NAV3, NBAS, NBPF19, NCOA1, NCOA3, NCOR2, NDUFAF6, NDUFS8, NEK7, NEK8, NHP2, NHS, NKTR,
NOS1AP, NOTCH3, NPM1, NR4A1, NRCAM, NRIP1, NT5DC1, NT5DC3, NUP210, NUP88, OGA, OGDH, OLA1, OSBPL8, P4HB, PABPC1, PACS1, PARD6B, PCYOX1, PCYT1A, PDCD4, PDIA3, PGR, PHACTR4, PHIP,
PHYKPL, PIK3R1, PIP4K2A, PKIB, PKM, PLCB1, PLXND1, POU2F1, PPP1R13B, PPP1R14B, PPP2R2A, PRCC, PRICKLE2, PRKCE, PRKCH, PRPF8, PRRC2B, PSME1, PTOV1, PTPRA, PTPRF, PTPRN2, PTTG1IP, PUM1, R3HDM2,
RAB10, RAB11FIP3, RAB1A, RAB31, RABEP1, RABGAP1L, RACK1, RAD51B, RAI1, RALGAPA2, RALGPS2, RAMP3, RBM47, REPS1, RERE, RERG, REV3L, RHPN2, RICTOR, RNF213, RORA, RPL10A, RPL11, RPL12, RPL13A,
RPL15, RPL18, RPL18A, RPL19, RPL22, RPL23A, RPL26, RPL27, RPL27A, RPL28, RPL29, RPL30, RPL31, RPL34, RPL37, RPL37A, RPL38, RPL7, RPL7A, RPL8, RPLP0, RPLP1, RPLP2, RPS11, RPS12,
RPS14, RPS16, RPS17, RPS18, RPS19, RPS2, RPS20, RPS21, RPS23, RPS24, RPS27, RPS28, RPS29, RPS3, RPS4X, RPS5, RPS6, RPS7, RPS8, RPS9, RPSA, RSL1D1, RSL24D1, S100A11, SACK1B,
SASH1, SCD, SDK1, SELENOI, SERINC5, SERPINA3, SETD1B, SETD2, SFTPA2, SFXN2, SGCG, SGMS1, SGSM2, SH3BP5, SHTN1, SIL1, SLC24A3, SLC25A25, SLC39A6, SLC4A10, SLC7A2, SLC7A5, SLTM, SMIM14, SND1,
SNX5, SPDEF, SPOPL, SPTLC2, SQSTM1, SRPK2, SRSF4, SSBP2, SSR4, ST6GALNAC2, STAT3, STK10, STK24, STRBP, SULF2, SUPT6H, SVIL, SYAP1, SYNJ2BP, SYTL2, TAC4, TADA3, TAF13, TAOK1, TAPBP,
TCAF1, TCEAL4, TENT4A, TESK2, TFF1, TFF3, TGFB1, THSD4, TIAM1, TIMM50, TIMP3, TLK1, TM7SF2, TMEM150C, TMSB10, TOB1, TOP2A, TOR1AIP2, TPI1, TPM4, TRIM56, TRIO, TRMT2B, TRPM7, TTC3,
TUBGCP2, UBA52, UBE2H, UBE2R2, UBL4A, UBR4, UCP2, UFL1, ULK1, UNK, UQCRC1, USP34, USP8, UVRAG, VAV3, VEZT, VPS51, VPS72, WARS1, WDR43, WIPF1, WWC1, WWP1, XBP1, XIAP,
YEATS2, YIPF4, YME1L1, YPEL2, YWHAZ, ZCCHC7, ZDHHC17, ZER1, ZFC3H1, ZFP64, ZFR, ZKSCAN1, ZMIZ1, ZMYM2, ZMYND8, ZNF217, ZNF346, ZNF43, ZNF516, ZNF644, ZNFX1, ZSWIM5, ZSWIM6, ZSWIM8

Down-regulated or lower (497):
CENPE, TCF7L1, POTEF, STK38, MED15, RBL1, WDR62, OSBPL10, STRN3, DNAJC5, THOC1, PRKRIP1, HEG1, SCUBE2, BRI3BP, FYTTD1, PRSS23, TAGLN2, ADGRG6, CACNG4, SAMD4A, MB21D2, BCAR3, KNL1, GSE1,
TRRAP, PRLR, PLPP3, PRR11, TNS3, SPNS1, TUBA1B, PLXDC2, FKBP3, SIPA1L3, POLA2, RAPGEF1, BPTF, SIK3, RSRC1, KCTD3, BAZ1B, BCAS3, ZBTB2, NF1, ERBIN, MCM8, APOD, FREM2, ACBD6,
CEP350, BRWD1, TMPRSS4, TEX14, TPR, VPS35, KRT80, CENPF, DENR, SECISBP2L, WDR7, ZNF367, CUEDC1, TMED10, FANCA, RAB40C, ENOX2, SPTAN1, SMCHD1, TRPM4, ARHGAP21, NHSL1, RBPMS, PDE7A, YTHDC1,
TPD52, SPTSSB, RASGRP1, FAM20B, QKI, ANKRD11, SIPA1L1, NF2, MYCBP2, STC1, MALRD1, GRHL2, NDC1, TACC3, USP48, SPINT2, ARHGAP11B, BCAT2, FAM168B, SS18L1, RUSC2, ARHGAP12, NFAT5, SCAI, HADHA,
CDK13, NT5C2, CHD3, HUWE1, CHD4, AGR2, PALLD, CMIP, NFATC2, MYO9A, AUTS2, NT5E, ATP9A, PSMA7, TMEM178B, ARHGAP10, MYH14, BICD1, FLNA, MAPK1IP1L, LSM14A, DIDO1, MAPK6, SYT12, EHMT1,
PRKDC, ALCAM, SPIRE1, USP6NL, MON2, SPTBN1, TNFRSF11B, PPP1R12A, SLC6A14, ATXN2, ITGB1, RBFOX2, AREG, KRT8, TPX2, DCDC2, MAP4K4, LRPPRC, KRT18, PDXK, BMPR2, UGCG, MROH1, NXNL2, HPCAL1,
SMC4, APOLD1, ERBB4, TMPO, RAB2A, ITGB5, FUS, PNPT1, GNAS, MSH3, NUP58, PTPRE, CRTC3, SCAF11, ANKRD17, PGCKA1, ATP2B1, MED13, BRD3, TANC2, PDE6D, LY6E, MAP4, KIF23, BRCA2,
HMCN1, DSCAM, TNFRSF12A, PCBP3, USP53, PTPN21, MYO16, TOP1, DOCK5, PAPOLA, UBL3, DICER1, ADIPOR2, XPO1, FAF1, GINS2, PTPRK, TENM3, SPECC1, STMN1, NECAB1, RDX, PRIM2, BCAS1, CD63,
VMP1, MAP4K5, SLC44A1, GALC, CGGBP1, CREBBP, NINL, PTEN, ATAD2B, PHACTR2, RNGTT, UMPS, RUNX1, COMMD10, MYO1B, RAD51C, SYDE2, ARID4A, CCSER1, LDOC1, ZNRF1, XPR1, XPO7, UBN1, ROCK1,
RHOD, MGAT4A, PDS5B, SMYD3, GALNT10, AOPEP, VKORC1, IFNAR1, IMMP2L, PTPN14, TNRC6A, TMSB4X, USP15, NOL11, DDX46, ZC3HAV1, ARPC4-TTLL3, EDF1, ECHDC1, ATAD2, BTBD1, COL5A1, ADNP, MPHOSPH9, TSC22D1,
RAB6A, IQGAP1, WWC3, FANCI, SNX29, AK1, PPM1L, PLOD3, ARL15, PHLPP1, EPB41L2, LYPD6, RHOBTB3, PTPRG, MAPK9, NPAS3, DLC1, ADARB1, INPP4B, FBXL18, ARHGAP35, SACK1H, FUT8, NFIB, APPBP2,
DLG1, AMBRA1, LMBR1, ABAT, GATAD2B, EPHA4, SRGAP1, EXOC6B, NBPF14, RNF115, PLEC, GFPT1, AGPAT3, CNOT9, QRICH1, CENPP, INPP5F, SLF2, CAPZA1, SRP54, TGFB2, UGGT1, PKP4, GAPVD1, SH3D19,
SCD5, SEMA3B, CHD8, THRAP3, ILRUN, CMSS1, NHERF1, STC2, WASL, DTNA, EXT1, HSP90AA1, DIP2A, MED27, UTRN, PARD3B, ZNF804B, ANP32A, AZIN1, HSPA9, BASP1, OSBPL9, RSF1, PHTF2, PLK2,
TRIM37, UBE2E2, HNRNPM, MCL1, MRPS34, ARMH3, TRIP11, TSPAN15, SKA2, DIAPH3, LATS2, MAP3K20, ITPRID2, MYBL2, CUL1, EMP2, UBQLN1, CAV1, TEX2, TRNT1, TET2, TSC22D2, EIF3A, MARCHF7, CCND1,
TMEM135, BCL2, NSD3, PSMD1, DIAPH1, CADM1, SLC25A21, WWOX, PAWR, TUBD1, BAG3, TTK, ASPM, MTG2, DENND1B, SLC44A2, HECTD4, TECPR2, HNRNPU, NDUFS1, FNDC3B, ZFAND3, RBM15, DAAM1, KIF5B,
MED13L, TRIM24, HNRNPA2B1, STARD13, UBTF, DDX6, NAALADL2, POLR2A, CALCR, SYNE2, TUBB4B, BCL9L, CLTC, NALF1, CSDE1, EARS2, KRT19, BRIP1, S100A10, NIPBL, DYNC1H1, ASH1L, PRRC2A, CS, NSD2,
NRF1, SEMA3C, TMEM64, PBX3, RNF121, GPATCH8, NSMCE2, TEAD1, NRG3, UACA, FDPS, SENP6, LYPD6B, FGD4, CD2AP, PATJ, TPD52L1, GLG1, DYNC1LI2, PHF20, MCM3AP, BTBD7, TBC1D9, KIF13A, MYL6,
TAOK3, CDC42SE2, OXR1, VTI1A, PLXNA4, CNNM4, PCSK6, NPNT, SUN1, RBM39, RAB7A, PICALM, CNOT4, PRC1, PTRH2, SLC25A29, TIMELESS, SMARCD2, TUBB, PAPSS2, CEP63, PIK3CB, HMGN1, CUX1, BLTP2,
SMARCB1, RAD21, COL12A1, PMEPA1, CYRIB, DEK, CRIM1, KYNU, FAM120C, PPIG, GPC6, ARID1B, MRTFA, NUCKS1, NRP1, ACSL3, PXDN, ZNF609, ANK3, TMEM164, COG5, PREX1, SETD5, ARID5B, MKI67,
TOM1L2, HNRNPAB, PRDM2, MYOF, RFWD3, CD59, FRMD5, ZMYND11, ATP6AP1, SEC11A, HSPA5, EIF4G1, ZFAND6, RABGAP1, AKAP9, PCNT, CNOT6, TCF7L2, RPS6KB1, BCAS4, KDM2A, ANAPC7

Gene list: MCF7 G007-LK 10UM 24H
